Organism: Homo sapiens
Source: Enrichr library LINCS L1000 Chem Pert Consensus Sigs
Set type: genes differentially expressed after treatment with a drug or compound
Resource: https://maayanlab.cloud/sigcom-lincs/#/Download

Up-regulated or higher (243):
ABCG2, ADGRF5, ADIRF, AHNAK, AKR1C1, AKR1C2, ALDH1A1, ALDH1A2, AMOTL2, AQP3, ARG2, ASCL1, ASRGL1, ATP6V0A4, BAG1, BCAM, BLNK, BMP4, BMP6, BPHL, BRINP3, CA10, CABYR, CAST, CAV1,
CAV2, CD302, CDC25B, CEACAM1, CEACAM5, CEACAM6, CFAP20, CHIT1, CHL1, CHMP4A, CISD1, CLPB, CNTN1, COL9A2, CPE, CRCT1, CREB3L2, CRLF1, CRNN, CRTAC1, CRYBG1, CS, CST6, CWH43, CYP1A1,
CYP1B1, CYP26B1, DDX10, DDX21, DEGS1, DLST, EDNRA, EIF5B, ELOVL4, EMP1, ERGIC2, ERLIN1, FAIM, FAM120A, FBL, FIS1, FOSB, FOXC1, FRZB, FUS, FZD10, G3BP1, GABRP, GCHFR, GNAS,
GNL3, GPATCH8, GPD1L, GPRC5A, GREB1, HBD, HEBP2, HECA, HELLS, HS3ST2, IARS2, IFT57, IGF1, IMPDH2, INHBB, INSR, JAG1, KAZN, KLHL21, KLK10, KLK2, KLK3, KLK5, KLK6, KLK7,
KRT13, KRT15, KRT5, L1CAM, LAMA3, LAMB3, LGALS3, LHFPL6, LPAR6, MALL, MGP, MMP10, MPZL2, MRPS2, MSLN, MSMB, MUC16, MUC4, MYO5C, MYT1, NCOA4, NDN, NDNF, NEFH, NELL2,
NFIB, NFKBIB, NOC3L, NOL6, NOP16, NPM1, NPTX2, NPY1R, NR2F2, NRN1, NT5C2, NT5E, NVL, ORC1, OVGP1, PABPC4, PAEP, PAK1IP1, PARM1, PBX3, PCLO, PDCD4, PEG10, PELI1, PER2,
PER3, PEX10, PFAS, PLAC8, PMEPA1, PNOC, POLG2, PPA1, PPL, PPP2R5E, PSCA, PTGES, PTN, PTPRK, PUS7, RAB21, RAB38, RAPGEF2, RASSF1, RBM47, RER1, RGCC, RHCG, RPIA, RPS26,
RRP12, RXYLT1, S100A7, SCEL, SCNN1A, SEC31A, SELE, SEPHS1, SERPINB1, SERTAD2, SFRP4, SHLD2, SIRT3, SLC17A9, SLC1A4, SLC25A32, SLC47A1, SLPI, SORBS2, SORL1, SPARCL1, SPRED2, SPRR3, SPRY4, SRPRA,
ST6GAL1, STEAP1, STOM, SYNGR3, TACSTD2, TBC1D8, TBC1D9, TBC1D9B, TCTN3, TFAP2C, TFPI2, TGFA, THBS4, TIMP1, TIMP3, TM4SF1, TM9SF3, TMEM255A, TMEM268, TMEM87A, TMPRSS2, TMX4, TOMM20, TRAPPC12, TRIM14,
TRIM29, TSPAN12, TSPYL5, TTC19, TXNDC9, UBE2G2, USP10, UXS1, VAMP8, VPS28, VWA5A, WDR82, WWTR1, YME1L1, ZBED2, ZHX2, ZNF586, ZSCAN18

Down-regulated or lower (246):
SAMSN1, CDKN2C, PDLIM5, SYNM, ABCG1, SLC27A2, CHI3L1, IRF7, BIN1, HMG20B, HSPA1A, F2RL1, JMJD6, KDM3A, PPP1R16B, PIK3R1, CHN1, ABCA1, BCHE, MED1, HS3ST1, LGALS3BP, ITGA5, CCR1, MAP3K8,
HPGD, ABHD17A, HOXB6, HSPA2, ALOX5AP, PLCB4, GATA6, GDF15, COL14A1, RGS1, CDKN1C, PFN2, MYRF, PCOLCE, STAB1, GPX2, ALOX5, TMEM176B, UBQLN2, ADM, LASP1, SLC7A11, GRIA2, HNRNPH2, SCAF4,
MAGEA3, MFAP3L, SORBS1, ASPH, PSMB3, C1QB, DUSP1, HERPUD1, TNNI2, DST, GSR, SRGN, MT1H, FNDC3B, TGIF1, ARAP2, TLR4, MAP4K4, COTL1, ATP2B1, HOXB7, FCGBP, MFAP2, TPP1, PTGIS,
SPINK1, ALCAM, AQP9, DDR2, FLNC, SERPINA1, LTF, SDCBP, TPD52L1, ZDHHC6, LRRC8D, AK4, IL32, DDIT4, TNIK, FUT8, SMTN, MT1X, GBP2, HEPH, LGR5, HSPA6, SERPINH1, CHORDC1, VEGFA,
STXBP6, PFKFB3, SDC3, MXRA7, CBLB, HMOX1, MINK1, RTN2, BBOX1, F13A1, CD14, FOSL2, ACTC1, CYFIP2, C1QA, DSE, RPS27L, NOTCH1, FADS1, TMEM176A, GAB2, ACTA1, LAP3, POMP, GREM1,
NTS, CD36, GGH, SOCS1, VDAC1, ACTN1, CLTC, SATB2, PAK1, TPST2, RGS4, FGFR4, SLC39A8, HEY1, VSIG4, PLP1, ETS2, SLC27A3, FCGR3B, TPSAB1, TCN1, ID2, LGALS4, ADAM19, FTH1,
BAG3, ITGAM, TSPAN14, DIPK1A, CLNS1A, KLHL2, KLHL41, MS4A4A, LGALS2, TCEA2, FBN2, FADS3, DNAJB4, S100A8, PTGER4, MLLT11, FPR1, ADCY7, SLC12A2, LSM5, GBP1, LYZ, MARCKSL1, NCK1, LAMB1,
MAGEA6, GPR37, MPPED2, ADH5, ARPP21, EMILIN1, FCER1G, MT1E, SQSTM1, RGS2, ACKR3, RHOB, PIR, TWIST1, DCN, EIF5, ADAM12, LYVE1, ZEB2, COL6A2, COL4A5, PRAME, ACTG2, GATA3, RRS1,
F2R, FZD2, IKZF1, CALB1, ADH1B, CA2, RSF1, AVL9, PLA2G2A, ERBB4, CEP170, PLOD2, SP2, FOXO1, TPD52L2, GRB7, MSX1, GAS1, FEZ1, GRB10, CD69, COXFA4, NDRG1, PLEKHB1, CD163,
CSRP1, ENO2, PGK1, CYTIP, TFF3, CSF1R, CYBA, AUTS2, SLN, MTCL1, NFATC3, VASP, TNNT1, FLNA, CTSH, ZC3H13, PSMD2, IFI30, AAMDC, CCNB1, GALNT12

Set: Bethanechol
